Set: Proximal flag caix bira bioid, PMC5684442 (Table1)
Species: Homo sapiens
Database: Enrichr library Table Mining of CRISPR Studies
Study: PMC5684442
Set type: hits from tables of published CRISPR screens

Genes (10):
- ITGA3 (integrin subunit alpha 3)
- SLC4A7 (solute carrier family 4 member 7)
- ITGA2 (integrin subunit alpha 2)
- SLC27A4 (solute carrier family 27 member 4)
- SLC3A2 (solute carrier family 3 member 2)
- SLC38A2 (solute carrier family 38 member 2)
- ITGA6 (integrin subunit alpha 6)
- ITGB1 (integrin subunit beta 1)
- MMP14 (matrix metallopeptidase 14)
- ITGA5 (integrin subunit alpha 5)
